Organism: Homo sapiens
Source: Harmonizome dataset LINCS L1000 CMAP Chemical Perturbation Consensus Signatures
Set type: small molecule perturbation
Association: gene-small molecule associations by differential expression of gene following small molecule perturbation
Measurement: gene expression by L1000 assay

Increased expression (201):
DCBLD2 PPA1 STX11 APPBP2 CDKL2 GAMT TSPY1 APOA1 FGL1 SPANXD UXT TNNT1 YES1 EIF2B2 FEZ1 ASCC3 ICAM3 USP14 PREP ADAM19 DKKL1 MCC GTF3C5 ANK1 CR1
NTM FGF23 BTN2A3P FIBP ACTB RPL7 MAP1LC3C SSR3 OSBPL9 OR1D2 ZMAT3 STK17B IBA57 PCDHB12 FOLR1 KRT23 MAPK9 C9orf78 ESRRA NMD3 ATMIN MYL12A TUBA1C NDUFAF1 LHFPL6
ACSL5 WSB2 LDHA DEFB1 GPX3 GPD1L BCKDHA HYAL1 PYGL CRP PARVA WWC2 SLC17A9 OXT GCNT4 RIDA CHMP2A SEC14L1 FAT2 SLC67A1 CCNG1 MOSPD3 LDHC NDUFS8 CP
OR2H1 CHMP1B SEH1L CYRIB GCA DCPS PROS1 GCDH POFUT1 UCHL3 CCDC28B EMX1 EHD4 CCND3 PEX6 GSTZ1 UROS PAFAH1B2 ACSL1 ACTL7B HSD17B8 ANXA3 SPIN1 TAF2 LAPTM4B
ST7L CD19 SNTB1 RNF141 PRKCD RMDN1 PSTPIP2 IRF8 ADH7 TSHZ2 ALDH3A2 KCNK15 CAV3 CORT LUC7L2 ZPR1 KPNA3 BACE1 RBBP8 AKIP1 URI1 BCL2 PAX2 CYP1A1 KCNC3
CACNG5 PJA2 CD70 PAM LILRA4 ITGB3 NPR1 DYNLL1 OTOF HTRA2 ETFB VWA8 FMO2 SIGMAR1 ESD TYMS ITGB8 MOB1A SERPINA10 NACC2 AREG UBE2N SLC30A9 CLEC1B DECR1
ELOC KIF1C EPS8L2 TGM2 FKTN DNASE1L3 ZDHHC3 PFKM ULBP1 GYS1 F11 SMCP TIMP1 CUEDC2 TNNC1 HPSE2 LIPE NID1 AKAP11 USP39 ALDH6A1 CSNK1G1 RSU1 PCYOX1L NAPG
AGT SLC9D1 GSN MYOD1 EIF4G3 TMSB4Y ANGPTL8 SAA4 ACVR2A NNT SLC25A32 KANK3 SLAMF7 FOXO1 HIP1 YIF1A ADARB2 MRPS31 HPS5 KCNS1 AKAP4 CYFIP1 CSTF3 C8B PTPN11
ARPC1B

Decreased expression (279):
SPECC1L, MCM5, CABIN1, ZNF235, OR2B6, FRK, PHKA1, NAP1L2, TOP3B, ARL14, B3GALT5, SORCS3, CRIP1, ADM, PTPRK, KRABD4, SP140L, LRRC49, CENPM, ZNF180, CROCCP2, ZNF571, ZNF112, RHPN1-AS1, BCO1,
BCR, SFI1, CLN3, FGF2, HTR4, BANP, CD5, ENO2, ANKRD49, SLC16A10, PEX26, FAM120C, CFAP44, CCDC93, TUBAL3, SETD4, CCDC121, PTGES3, SRPK2, H1-10, FOXF2, SIDT1, RAB36, KIF4A, SUSD5,
DPEP2, LRP2BP, LRIG2, ZNF84, LINC00115, CHST10, LOC155060, ZNF3, TULP3, ARHGAP32, SRRD, SCAMP4, UBE2L3, HIP1R, PAN2, SPOP, LONP1, TMEM51, HEXA-AS1, ZNF74, COQ7, FOXM1, TTC21B, ZNF518A, MCHR1,
MATCAP2, THOC5, DDX17, TRMT2B, ADAM22, ZNF767P, RTCB, ZNF764, ZNF675, PHF14, POU2F3, KRT32, POM121L9P, SLC4A8, ZNF510, MED15, ALG13, TAS2R8, PGK1, JOSD1, RBM28, SEMA6A, CALML5, BTBD7, KLF8,
GPRASP3, RNF186, DGCR8, CCDC82, PPP4R3B, PPIL2, NEMP1, THAP7, MAGEB2, MAPK10, DMP1, GTPBP10, RBM41, ARHGAP25, CAMK2N1, PIAS1, IFNA2, COQ8B, SOCS6, ABCD2, PMFBP1, ZSCAN32, PEX11A, EPS8L1, SNRPD3,
MRNIP, ZNF10, ZNF573, GNAT3, CD3E, LHCGR, DNMT3L, MYRIP, SLC26A3, GLOD4, ZNF500, SRSF3, SH2B1, DNAI4, ANGPT2, PACSIN2, GREM1, CWH43, EGLN3, KBTBD11, ERCC3, POLE, HIC2, MAPK1, TMC5,
REG1A, HSF4, MCM6, UBE2O, NSUN5P1, TSPAN9, GAK, IFNA16, USP36, MAK, SI, CLCA1, PIK3IP1, TENM1, CATSPERB, TNFRSF11A, ISG20, PPY2P, PLEKHS1, PIN4, TJAP1, ZNF484, REG3A, MORF4L2, TRMU,
HNF4G, GRAMD1B, MAGI2, WBP11, CDK5RAP3, LZTR1, SMO, CSNK1D, STRADA, SKIL, LINS1, KLHL22, FKBP4, NETO2, MGAT4C, AGBL2, CNNM3, POLR1HASP, RAD51AP1, PPFIBP2, PRSS16, BUB3, RIN3, FBXL14, G6PC2,
TBX3, P2RY4, DSG1, LINC01278, ZNF205-AS1, GTF2H2B, FAT1, ZNF471, CEP97, GPATCH1, GTPBP1, ING4, ETNK1, STARD3, CD28, DOP1A, ADNP2, NONO, LRRC19, OR2B2, GOLGA6A, TRIM52, ZNF34, BTRC, EFNA4,
DPY19L2P2, H2AC8, MARF1, KCNN2, MCAT, PPP1R9A, VEGFA, GPR25, CLCN7, MINK1, MAGIX, PATJ, GALR3, IL1R2, PRR11, ZNF37BP, TMEM254, KRT20, MST1R, AP5Z1, PANX1, UTF1, LTF, STARD5, GGA1,
MMP20, GPATCH2, KRT85, THUMPD1, CHKB, TRADD, KIF24, HPS4, SBSPON, BAIAP3, PDK1, SEMA3E, TFAP2B, UCKL1, TACC2, GSTT1, ZBTB24, RFNG, FAM204A, NUP62CL, CYP20A1, GCG, RNFT2, VEZT, DCAF17,
AGO2, GSTT2, ARNT2, TXLNG

Set: almotriptan
